Set: GSE168097 1 V 2 EPINEPHRINE HUMAN
Species: Homo sapiens
Database: Enrichr library RummaGEO DrugPerturbations 2025
Study: GSE168097
Set type: genes differentially expressed after treatment with a drug or compound
Resource: https://rummageo.com/

Up-regulated or higher (9):
- MCAM (melanoma cell adhesion molecule)
- COBLL1 (cordon-bleu WH2 repeat protein like 1)
- LRRC17 (leucine rich repeat containing 17)
- CGB5 (chorionic gonadotropin subunit beta 5)
- MUC16 (mucin 16, cell surface associated)
- PTK6 (protein tyrosine kinase 6)
- ITGA2 (integrin subunit alpha 2)
- C8orf44-SGK3 (C8orf44-SGK3 readthrough)
- SYCP2 (synaptonemal complex protein 2)

Down-regulated or lower (24):
- CSN1S1 (casein alpha s1)
- EGR1 (early growth response 1)
- UBC (ubiquitin C)
- EEF1A1 (eukaryotic translation elongation factor 1 alpha 1)
- CDC42EP3 (CDC42 effector protein 3)
- CITED2 (Cbp/p300 interacting transactivator with ED-rich tail 2)
- ABI3BP (ABI family member 3 binding protein)
- AHNAK2 (AHNAK nucleoprotein 2)
- EHD2 (EH domain containing 2)
- RIMBP3 (RIMS binding protein 3)
- TIMP1 (TIMP metallopeptidase inhibitor 1)
- FIBIN (fin bud initiation factor homolog)
- FN1 (fibronectin 1)
- PNPLA7 (patatin like domain 7, lysophospholipase)
- DSPP (dentin sialophosphoprotein)
- LOX (lysyl oxidase)
- CD63 (CD63 molecule)
- SERPINE1 (serpin family E member 1)
- SPDYE21 (speedy/RINGO cell cycle regulator family member E21)
- POSTN (periostin)
- UTP14C (UTP14C small subunit processome component)
- DUSP12 (dual specificity phosphatase 12)
- COL1A1 (collagen type I alpha 1 chain)
- BGN (biglycan)
